Organism: Homo sapiens
Source: Harmonizome dataset NIBR DRUG-seq U2OS MoA Box Gene Expression Profiles
Set type: drug perturbation
Association: gene-drug perturbation associations by differential expression of gene following drug perturbation
Measurement: gene expression by RNA-seq

Increased expression (39):
RPS14, RPL18A, C19orf33, RPS29, THOC6, TYMS, NDUFA11, PPDPF, RPS21, RPLP1, RPLP2, S100A2, RPL38, FAU, RPL31, RPS27, RPS13, NDUFA9, COX8A, MT1E, OAZ1, DKK3, NDUFAF8, MLF2, NDUFS7,
MANBAL, PTRHD1, RPS10, RPL18, GPS2, RPL28, RPL13A, RPL35, LSM7, RPL19, ESRRB, PTRH2, RPS10-NUDT3, ARF5

Decreased expression (7):
DHRS2, IMMT, TIMELESS, NCOA1, DUSP18, PABPC4, HLA-B

Set: AB-78-RM53_0.1uM
Dose=0.1uM, Nifedipine, Calcium Channel Blockers;Antioxidants targeting CACNA1C, CACNA1D, CACNA1S, CACNA1H, CACNA1E, CACNA1A, CACNB1, CACNB4, CACNG1 (Novartis, 4485)
Link: https://pubchem.ncbi.nlm.nih.gov/compound/4485
